CPC017 SKB 24H-homoharringtonine-10.0
Homo sapiens, Enrichr library LINCS L1000 Chem Pert

Set type: genes differentially expressed after treatment with a drug or compound
Resource: https://clue.io/

Up-regulated or higher (144):
BAIAP2L2 SFN UBQLN2 DYSF UGCG FGA ARID5B H2BC4 IFNA2 GABRB2 GUF1 ALG8 KLHL21 UTP14A BBIP1 IPO7 HOMER2 EI24 SZRD1 PAX8 HNF4G MPC2 ADAMTS7 TMEM97 DDX28
AMN DMP1 HCCS TRPM3 PNP NR1H2 CERS4 RASL12 FN1 ANXA11 ATG12 P4HA2 ABCA6 GRIN1 CLCNKB DMWD ATP5F1D ALDH3A2 PRR14L CST8 SYK GPR137 ELF5 CD8B CSTF2T
CDADC1 CLN8 PRCP P4HTM HUNK CASP6 KRT85 LHCGR CYP4A11 ATP5PF TCP10L3 BAG4 RHOV TAF7L HUS1 PWP1 GPR107 ABI2 KIF5C ERG28 CEP104 VAT1 COL6A3 GYG2 CD4
AMDHD2 PSIP1 PCK2 GALNT3 KAZN BID AQP1 OXA1L IMPG1 ALDH18A1 ATAD3A CALU ANKRD10 BCL7C CXCR4 GOLGA2 OPLAH HTATSF1 SMARCC1 BTD TMCO1 CCL25 CCND2 ENPP1 EPB41L2
CD59 ACKR4 PAIP1 ARG2 CDC14B RAD50 TASL ODR4 DDX60 PLCB3 TAF1A INKA2 OGFRL1 HFE BTN2A2 CDK4 C6orf62 PODNL1 NOX4 ASMTL-AS1 ACTL8 CD84 C1orf116 GEMIN4 LRPAP1
KRT84 ESR1 COL2A1 PROS1 CD44 CCDC59 GALNS PSEN1 ARID4B KIF20A KERA ELAVL1 ATP2B2 SLC35A1 REG1CP C11orf71 CSNK1G1 KDM5B NABP1

Down-regulated or lower (116):
ADCY1, CCDC25, HSD17B12, CPNE6, IQGAP1, ERLIN1, GAPDH, ADH5, C11orf58, HHLA1, PCCB, AMT, CHRNG, CHEK2, DECR2, CACYBP, RADX, ATP6V0A1, CENPC, CTBS, TCAF1, BIRC3, POLB, CRY2, PSMC6,
BCL6, BBLN, ARHGEF16, MAPKAPK5-AS1, IFNW1, ERAL1, CSPG4, ZNHIT6, ZNHIT3, C2orf68, NFIL3, DYNC2LI1, CYP3A4, OLFML2B, IL22RA1, EML3, ZNF783, EFNB1, CEACAM5, TRIM2, NCR3, KANSL1L, HBB, ARHGAP33, VCAN,
ESR1, ATXN3, SNHG20, PSEN2, CHL1, ATF4, PLEKHH3, NAV2, LINC00574, GRID2, CD55, ZNF79, ABHD2, DBH, OSER1, CDC14A, DNPH1, ARHGAP25, EIF3M, GJA8, DIAPH1, CR2, CDKL3, EPN2, CDHR1,
LDAH, AJAP1, CSNK2A1, AKAP13, CRTC3, CD53, BZW1, SNCA, DAPK1, H2BC8, PDE4DIP, CD74, MACF1, SLC5A6, PACSIN3, ASCL1, SSBP2, CACFD1, OPCML, RITA1, COPS2, COL16A1, MTMR7, AMZ2, CARHSP1,
ZNHIT2, IL27RA, POP4, STX4, NKAPD1, TMEM74B, IARS2, GNG5, RRP8, ZNF787, NUP133, USP19, EPAS1, RBM15B, ADO, BPIFA1
